CPC006 THP1 6H-sirolimus-10.0
Homo sapiens, Enrichr library LINCS L1000 Chem Pert

Set type: genes differentially expressed after treatment with a drug or compound
Resource: https://clue.io/

Up-regulated or higher (126):
- AASS (aminoadipate-semialdehyde synthase)
- ABAT (4-aminobutyrate aminotransferase)
- ABCA1 (ATP binding cassette subfamily A member 1)
- ABR (ABR activator of RhoGEF and GTPase)
- ADCY2 (adenylate cyclase 2)
- ADCY9 (adenylate cyclase 9)
- ADCYAP1 (adenylate cyclase activating polypeptide 1)
- ADGRG1 (adhesion G protein-coupled receptor G1)
- ADH5 (alcohol dehydrogenase 5 (class III), chi polypeptide)
- AGRN (agrin)
- AIRIM (AFG2 interacting ribosome maturation factor)
- AKAP13 (A-kinase anchoring protein 13)
- ALDH18A1 (aldehyde dehydrogenase 18 family member A1)
- ALOX5AP (arachidonate 5-lipoxygenase activating protein)
- ANKRD26 (ankyrin repeat domain 26)
- ANXA2P1 (annexin A2 pseudogene 1)
- ANXA2P2 (annexin A2 pseudogene 2)
- APOE (apolipoprotein E)
- APOOL (apolipoprotein O like)
- ARFGAP1 (ARF GTPase activating protein 1)
- ARHGEF3 (Rho guanine nucleotide exchange factor 3)
- ARID1A (AT-rich interaction domain 1A)
- ARIH1 (ariadne RBR E3 ubiquitin protein ligase 1)
- ASRGL1 (asparaginase and isoaspartyl peptidase 1)
- ATP13A1 (ATPase 13A1)
- ATP6V0A1 (ATPase H+ transporting V0 subunit a1)
- BAP1 (BRCA1 associated deubiquitinase 1)
- BCKDK (branched chain keto acid dehydrogenase kinase)
- BCL10 (BCL10 immune signaling adaptor)
- BNC2 (basonuclin zinc finger protein 2)
- BTBD2 (BTB domain containing 2)
- C11ORF48
- C5 (complement C5)
- CAPN10 (calpain 10)
- CAPRIN1 (cell cycle associated protein 1)
- CBLL1 (Cbl proto-oncogene like 1)
- CCDC144A (coiled-coil domain containing 144A)
- CCL25 (C-C motif chemokine ligand 25)
- CCND2 (cyclin D2)
- CCNI (cyclin I)
- CD207 (CD207 molecule)
- CD33 (CD33 molecule)
- CD58 (CD58 molecule)
- CDC14B (cell division cycle 14B)
- CDH3 (cadherin 3)
- CDHR1 (cadherin related family member 1)
- CDK13 (cyclin dependent kinase 13)
- CFH (complement factor H)
- CGREF1 (cell growth regulator with EF-hand domain 1)
- COMMD4 (COMM domain containing 4)
- CPSF7 (cleavage and polyadenylation specific factor 7)
- CTSE (cathepsin E)
- DAPK1 (death associated protein kinase 1)
- DENR (density regulated re-initiation and release factor)
- DGCR6L (DiGeorge syndrome critical region gene 6 like)
- DICER1 (dicer 1, ribonuclease III)
- DMWD (DM1 locus, WD repeat containing)
- DNASE1L2 (deoxyribonuclease 1 like 2)
- DNMT1 (DNA methyltransferase 1)
- DPT (dermatopontin)
- DTL (denticleless E3 ubiquitin protein ligase adapter)
- DYNC1LI2 (dynein cytoplasmic 1 light intermediate chain 2)
- EI24 (EI24 autophagy associated transmembrane protein)
- ENPP1 (ectonucleotide pyrophosphatase/phosphodiesterase 1)
- EPB41L1 (erythrocyte membrane protein band 4.1 like 1)
- EPOR (erythropoietin receptor)
- ERAP1 (endoplasmic reticulum aminopeptidase 1)
- ERG (ETS transcription factor ERG)
- ERLIN1 (ER lipid raft associated 1)
- EXOSC4 (exosome component 4)
- FAM120A (family with sequence similarity 120 member A)
- FAM131B (family with sequence similarity 131 member B)
- FBXO9 (F-box protein 9)
- FOSL1 (FOS like 1, AP-1 transcription factor subunit)
- GALNT3 (polypeptide N-acetylgalactosaminyltransferase 3)
- GART (phosphoribosylglycinamide formyltransferase, phosphoribosylglycinamide synthetase, phosphoribosylaminoimidazole synthetase)
- GGTLC1 (gamma-glutamyltransferase light chain 1)
- GTPBP8 (GTP binding protein 8)
- GYS1 (glycogen synthase 1)
- H2BC8 (H2B clustered histone 8)
- HFE (homeostatic iron regulator)
- HK1 (hexokinase 1)
- HLF (HLF transcription factor, PAR bZIP family member)
- HSP90B1 (heat shock protein 90 beta family member 1)
- HSPH1 (heat shock protein family H (Hsp110) member 1)
- IGHM (immunoglobulin heavy constant mu)
- IL17RC (interleukin 17 receptor C)
- INVS (inversin)
- IPPK (inositol-pentakisphosphate 2-kinase)
- ITGA4 (integrin subunit alpha 4)
- JAG2 (jagged canonical Notch ligand 2)
- KLHL26 (kelch like family member 26)
- LOXL1 (lysyl oxidase like 1)
- MCOLN1 (mucolipin TRP cation channel 1)
- MSX1 (msh homeobox 1)
- NPHP4 (nephrocystin 4)
- NPY (neuropeptide Y)
- NR0B1 (nuclear receptor subfamily 0 group B member 1)
- NR0B2 (nuclear receptor subfamily 0 group B member 2)
- PAX8 (paired box 8)
- PGAM1 (phosphoglycerate mutase 1)
- PHGDH (phosphoglycerate dehydrogenase)
- PI3 (peptidase inhibitor 3)
- PKP3 (plakophilin 3)
- PLA2G2E (phospholipase A2 group IIE)
- PLPBP (pyridoxal phosphate binding protein)
- PLS1 (plastin 1)
- PPP2R5D (protein phosphatase 2 regulatory subunit B'delta)
- PRB1 (proline rich protein BstNI subfamily 1)
- PROM1 (prominin 1)
- PTK2B (protein tyrosine kinase 2 beta)
- PYGL (glycogen phosphorylase L)
- RELB (RELB proto-oncogene, NF-kB subunit)
- RFC2 (replication factor C subunit 2)
- RPS6KB1 (ribosomal protein S6 kinase B1)
- SLC25A13 (solute carrier family 25 member 13)
- SLC27A3 (solute carrier family 27 member 3)
- TAFAZZIN (tafazzin, phospholipid-lysophospholipid transacylase)
- TGM3 (transglutaminase 3)
- TMEM258 (transmembrane protein 258)
- TRIM13 (tripartite motif containing 13)
- TXNRD1 (thioredoxin reductase 1)
- VAPB (VAMP associated protein B and C)
- ZNF813 (zinc finger protein 813)
- ZNF814 (zinc finger protein 814)
- ZNF816 (zinc finger protein 816)

Down-regulated or lower (63):
- EED (embryonic ectoderm development)
- ABHD2 (abhydrolase domain containing 2, acylglycerol lipase)
- GABRE (gamma-aminobutyric acid type A receptor subunit epsilon)
- DEPDC5 (DEP domain containing 5, GATOR1 subcomplex subunit)
- GFPT2 (glutamine--fructose-6-phosphate transaminase 2)
- WASF3 (WASP family member 3)
- ZMYM2 (zinc finger MYM-type containing 2)
- DSG2 (desmoglein 2)
- ATXN7L1 (ataxin 7 like 1)
- CD8A (CD8 subunit alpha)
- CNTRL (centriolin)
- MICALL1 (MICAL like 1)
- PLPP1 (phospholipid phosphatase 1)
- OGDH (oxoglutarate dehydrogenase)
- GAR1 (GAR1 ribonucleoprotein)
- LPGAT1 (lysophosphatidylglycerol acyltransferase 1)
- ABCF3 (ATP binding cassette subfamily F member 3)
- GNA11 (G protein subunit alpha 11)
- NIPSNAP2 (nipsnap homolog 2)
- ARF1 (ARF GTPase 1)
- GYPA (glycophorin A (MNS blood group))
- DPP6 (dipeptidyl peptidase like 6)
- ITGB4 (integrin subunit beta 4)
- ARHGAP28 (Rho GTPase activating protein 28)
- ILRUN (inflammation and lipid regulator with UBA-like and NBR1-like domains)
- DIP2C (DIP2 acetate--CoA ligase C (putative))
- CEP85 (centrosomal protein 85)
- NCK2 (NCK adaptor protein 2)
- ABCF1 (ATP binding cassette subfamily F member 1)
- CNPPD1 (cyclin Pas1/PHO80 domain containing 1)
- CDK16 (cyclin dependent kinase 16)
- CASP6 (caspase 6)
- TRMT13 (tRNA methyltransferase 13)
- CLTB (clathrin light chain B)
- CABIN1 (calcineurin binding protein 1)
- CTSD (cathepsin D)
- HOXD10 (homeobox D10)
- ZNF862 (zinc finger protein 862)
- ACRV1 (acrosomal vesicle protein 1)
- ATRX (ATRX chromatin remodeler)
- CYP1A1 (cytochrome P450 family 1 subfamily A member 1)
- BLTP2 (bridge-like lipid transfer protein family member 2)
- EXTL3 (exostosin like glycosyltransferase 3)
- LYN (LYN proto-oncogene, Src family tyrosine kinase)
- IKBKE (inhibitor of nuclear factor kappa B kinase subunit epsilon)
- CBFA2T2 (CBFA2/RUNX1 partner transcriptional co-repressor 2)
- TNIP1 (TNFAIP3 interacting protein 1)
- HBS1L (HBS1 like translational GTPase)
- PAPPA2 (pappalysin 2)
- BBS4 (Bardet-Biedl syndrome 4)
- FOLR1 (folate receptor alpha)
- COBLL1 (cordon-bleu WH2 repeat protein like 1)
- CD86 (CD86 molecule)
- AGGF1 (angiogenic factor with G-patch and FHA domains 1)
- HCG4B (HLA complex group 4B)
- INHBE (inhibin subunit beta E)
- CDK7 (cyclin dependent kinase 7)
- CAMK2A (calcium/calmodulin dependent protein kinase II alpha)
- ACSBG1 (acyl-CoA synthetase bubblegum family member 1)
- ADCK2 (aarF domain containing kinase 2)
- TIMM9 (translocase of inner mitochondrial membrane 9)
- RC3H2 (ring finger and CCCH-type domains 2)
- LAMA2 (laminin subunit alpha 2)
